CPC003 HA1E 6H-cgs 9343b-10.0
Homo sapiens, Enrichr library LINCS L1000 Chem Pert

Set type: genes differentially expressed after treatment with a drug or compound
Resource: https://clue.io/

Up-regulated or higher (127):
- IDUA (alpha-L-iduronidase)
- TMPRSS5 (transmembrane serine protease 5)
- CAPG (capping actin protein, gelsolin like)
- ATRX (ATRX chromatin remodeler)
- MRPL15 (mitochondrial ribosomal protein L15)
- OGFOD1 (2-oxoglutarate and iron dependent oxygenase domain containing 1)
- PRPF40A (pre-mRNA processing factor 40A)
- ITGA7 (integrin subunit alpha 7)
- POU3F2 (POU class 3 homeobox 2)
- CTSS (cathepsin S)
- SLC26A1 (solute carrier family 26 member 1)
- PLXNA1 (plexin A1)
- MLEC (malectin)
- FBLN2 (fibulin 2)
- WSB2 (WD repeat and SOCS box containing 2)
- CYP2E1 (cytochrome P450 family 2 subfamily E member 1)
- KCNK5 (potassium two pore domain channel subfamily K member 5)
- EDA2R (ectodysplasin A2 receptor)
- SPPL2B (signal peptide peptidase like 2B)
- ATP6V0E1 (ATPase H+ transporting V0 subunit e1)
- NSUN5 (NOP2/Sun RNA methyltransferase 5)
- NCR1 (natural cytotoxicity triggering receptor 1)
- HBB (hemoglobin subunit beta)
- IFNW1 (interferon omega 1)
- PKLR (pyruvate kinase L/R)
- PPIC (peptidylprolyl isomerase C)
- NRXN3 (neurexin 3)
- WNT7A (Wnt family member 7A)
- TGFBR2 (transforming growth factor beta receptor 2)
- ADCYAP1 (adenylate cyclase activating polypeptide 1)
- MGRN1 (mahogunin ring finger 1)
- SPINK2 (serine peptidase inhibitor Kazal type 2)
- NPHS1 (NPHS1 adhesion molecule, nephrin)
- HHLA1 (HHLA1 neighbor of OC90)
- NPHS2 (NPHS2 stomatin family member, podocin)
- ECD (ecdysoneless cell cycle regulator)
- BIRC5 (baculoviral IAP repeat containing 5)
- OAT (ornithine aminotransferase)
- ARID4B (AT-rich interaction domain 4B)
- NPEPL1 (aminopeptidase like 1)
- DBH (dopamine beta-hydroxylase)
- PATJ (PATJ crumbs cell polarity complex component)
- PLCE1 (phospholipase C epsilon 1)
- IFT122 (intraflagellar transport 122)
- FERMT2 (FERM domain containing kindlin 2)
- ABCA4 (ATP binding cassette subfamily A member 4)
- STAMBP (STAM binding protein)
- PSMD10 (proteasome 26S subunit, non-ATPase 10)
- DNAH9 (dynein axonemal heavy chain 9)
- HUS1 (HUS1 checkpoint clamp component)
- AAK1 (AP2 associated kinase 1)
- NOTCH1 (notch receptor 1)
- FAM149B1 (family with sequence similarity 149 member B1)
- TESK1 (testis associated actin remodelling kinase 1)
- TBC1D1 (TBC1 domain family member 1)
- MTA1 (metastasis associated 1)
- CEP76 (centrosomal protein 76)
- HEMK1 (HemK methyltransferase 1, mitochondrial release factors N(5)-glutamine)
- IQCC (IQ motif containing C)
- TCP10L (t-complex 10 like)
- DPYD (dihydropyrimidine dehydrogenase)
- ARHGEF10 (Rho guanine nucleotide exchange factor 10)
- RFPL2 (ret finger protein like 2)
- IGHM (immunoglobulin heavy constant mu)
- IMPG1 (interphotoreceptor matrix proteoglycan 1)
- IGF1R (insulin like growth factor 1 receptor)
- ADA (adenosine deaminase)
- PCLAF (PCNA clamp associated factor)
- CPD (carboxypeptidase D)
- NFKBIA (NFKB inhibitor alpha)
- IRF1 (interferon regulatory factor 1)
- CLIP1 (CAP-Gly domain containing linker protein 1)
- CALY (calcyon neuron specific vesicular protein)
- E2F1 (E2F transcription factor 1)
- HAB1
- ZWINT (ZW10 interacting kinetochore protein)
- MSX1 (msh homeobox 1)
- GYS1 (glycogen synthase 1)
- ENDOU (endonuclease, poly(U) specific)
- WFDC8 (WAP four-disulfide core domain 8)
- IQCH (IQ motif containing H)
- GAL (galanin and GMAP prepropeptide)
- INHBE (inhibin subunit beta E)
- BNIP3 (BCL2 interacting protein 3)
- CDH3 (cadherin 3)
- OPRM1 (opioid receptor mu 1)
- REEP4 (receptor accessory protein 4)
- NPAT (nuclear protein, coactivator of histone transcription)
- POLR2I (RNA polymerase II subunit I)
- ALG8 (ALG8 alpha-1,3-glucosyltransferase)
- ITPR1 (inositol 1,4,5-trisphosphate receptor type 1)
- DUSP11 (dual specificity phosphatase 11)
- ZNF821 (zinc finger protein 821)
- INTS9 (integrator complex subunit 9)
- DPF2 (double PHD fingers 2)
- MOG (myelin oligodendrocyte glycoprotein)
- PPP1R14B (protein phosphatase 1 regulatory inhibitor subunit 14B)
- FOXG1 (forkhead box G1)
- APEH (acylaminoacyl-peptide hydrolase)
- GABPB1 (GA binding protein transcription factor subunit beta 1)
- TCP11L1 (t-complex 11 like 1)
- TAPBPL (TAP binding protein like)
- TMT1A (thiol methyltransferase 1A)
- APOE (apolipoprotein E)
- MPZL1 (myelin protein zero like 1)
- ZNF83 (zinc finger protein 83)
- RNH1 (ribonuclease/angiogenin inhibitor 1)
- CYTH1 (cytohesin 1)
- UBR7 (ubiquitin protein ligase E3 component n-recognin 7)
- PPP1CA (protein phosphatase 1 catalytic subunit alpha)
- PRPF18 (pre-mRNA processing factor 18)
- MOK (MOK protein kinase)
- RFX1 (regulatory factor X1)
- GABRP (gamma-aminobutyric acid type A receptor subunit pi)
- APOA1 (apolipoprotein A1)
- AFF1 (ALF transcription elongation factor 1)
- COCH (cochlin)
- GRIN1 (glutamate ionotropic receptor NMDA type subunit 1)
- RPL18 (ribosomal protein L18)
- ASS1 (argininosuccinate synthase 1)
- PSG3 (pregnancy specific beta-1-glycoprotein 3)
- ADAMTS7 (ADAM metallopeptidase with thrombospondin type 1 motif 7)
- ADAM28 (ADAM metallopeptidase domain 28)
- RREB1 (ras responsive element binding protein 1)
- SLC3A2 (solute carrier family 3 member 2)
- NR4A1 (nuclear receptor subfamily 4 group A member 1)
- LAMB4 (laminin subunit beta 4)

Down-regulated or lower (70):
SLC2A6, APOC2, GRHPR, CEP135, CD33, RFNG, ATF7IP, PGRMC1, ZSCAN12, ADRB3, ICMT, ACTL7B, ITGB5, ATP4A, ARID5B, ASMTL, CBL, RASGRF1, BRD4, TMEM109, CFHR2, PRKAR1B, CASP2, GORASP2, ARHGAP25,
KIF14, HLTF, CDADC1, SKIC2, BCL2L1, ZNF79, DICER1, HLF, CREBBP, CBLB, CHD7, ACTB, CACNB1, EXO5, DSP, ZSCAN16, DRAM1, ARHGAP15, ADCY2, AKT2, GMNN, ELK4, EPB41L2, ABCG1, ZYX,
SDHB, DOP1A, GPATCH8, ZNF783, GM2A, COL1A1, ABCF3, EDDM3A, HEG1, GATA3, ZNHIT2, COQ8A, ACTL8, CDK19, EDDM3B, DUSP10, ZNHIT6, CSNK1G1, CUL5, FOXF1
